Organism: Homo sapiens
Source: DSigDB
Evidence: expression signature from Connectivity Map microarrays

Down in HL60 cells (8):
- DAG1 (dystroglycan 1)
- EHBP1L1 (EH domain binding protein 1 like 1)
- RAB2A (RAB2A, member RAS oncogene family)
- JUN (Jun proto-oncogene, AP-1 transcription factor subunit)
- PPFIA1 (PPFI scaffold protein A1)
- ATXN7 (ataxin 7)
- RBM8A (RNA binding motif protein 8A)
- SYNJ1 (synaptojanin 1)

Up in HL60 cells (81):
- ABO (ABO, alpha 1-3-N-acetylgalactosaminyltransferase and alpha 1-3-galactosyltransferase)
- ADAM28 (ADAM metallopeptidase domain 28)
- ADAMTS2 (ADAM metallopeptidase with thrombospondin type 1 motif 2)
- ALDOB (aldolase, fructose-bisphosphate B)
- ARHGAP28 (Rho GTPase activating protein 28)
- ARHGEF10 (Rho guanine nucleotide exchange factor 10)
- AZGP1 (alpha-2-glycoprotein 1, zinc-binding)
- BTF3P11 (basic transcription factor 3 pseudogene 11)
- CC2D1A (coiled-coil and C2 domain containing 1A)
- CEACAM1 (CEA cell adhesion molecule 1)
- CEMP1 (cementum protein 1)
- CLDN3 (claudin 3)
- DMP1 (dentin matrix acidic phosphoprotein 1)
- DNAJB12 (DnaJ heat shock protein family (Hsp40) member B12)
- EEA1 (early endosome antigen 1)
- EPHB1 (EPH receptor B1)
- EVI5 (ecotropic viral integration site 5)
- FHL1 (four and a half LIM domains 1)
- FLT3LG (fms related receptor tyrosine kinase 3 ligand)
- GABBR2 (gamma-aminobutyric acid type B receptor subunit 2)
- GGA2 (golgi associated, gamma adaptin ear containing, ARF binding protein 2)
- GRM8 (glutamate metabotropic receptor 8)
- GTF2A1 (general transcription factor IIA subunit 1)
- GUCA2A (guanylate cyclase activator 2A)
- HOXD12 (homeobox D12)
- HPR (haptoglobin-related protein)
- IFT74 (intraflagellar transport 74)
- IL1RN (interleukin 1 receptor antagonist)
- IL3 (interleukin 3)
- KCND3 (potassium voltage-gated channel subfamily D member 3)
- KCNJ13 (potassium inwardly rectifying channel subfamily J member 13)
- KIR2DS1 (killer cell immunoglobulin like receptor, two Ig domains and short cytoplasmic tail 1)
- KIR2DS2 (killer cell immunoglobulin like receptor, two Ig domains and short cytoplasmic tail 2)
- KIR2DS3 (killer cell immunoglobulin like receptor, two Ig domains and short cytoplasmic tail 3)
- KIR2DS4 (killer cell immunoglobulin like receptor, two Ig domains and short cytoplasmic tail 4 (gene/pseudogene))
- KIR3DL3 (killer cell immunoglobulin like receptor, three Ig domains and long cytoplasmic tail 3)
- LOC57399
- LRTM1 (leucine rich repeat transmembrane protein 1)
- LYVE1 (lymphatic vessel endothelial hyaluronan receptor 1)
- MAB21L2 (mab-21 like 2)
- MAP1A (microtubule associated protein 1A)
- MERTK (MER proto-oncogene, tyrosine kinase)
- MIR622 (microRNA 622)
- MYBL1 (MYB proto-oncogene like 1)
- NAG18
- NF2 (NF2, moesin-ezrin-radixin like (MERLIN) tumor suppressor)
- NRG1 (neuregulin 1)
- OPRPN (opiorphin prepropeptide)
- PBRM1 (polybromo 1)
- PDX1 (pancreatic and duodenal homeobox 1)
- PHF2 (PHD finger protein 2)
- PKD2L2 (polycystin 2 like 2, transient receptor potential cation channel)
- PLCB1 (phospholipase C beta 1)
- PLCE1 (phospholipase C epsilon 1)
- POLH (DNA polymerase eta)
- PRB1 (proline rich protein BstNI subfamily 1)
- PRMT2 (protein arginine methyltransferase 2)
- PTGDR (prostaglandin D2 receptor)
- PTGER3 (prostaglandin E receptor 3)
- RBPMS (RNA binding protein, mRNA processing factor)
- SEMA6A (semaphorin 6A)
- SIX3 (SIX homeobox 3)
- SLC22A8 (solute carrier family 22 member 8)
- SLC35E3 (solute carrier family 35 member E3)
- SLC9A3 (solute carrier family 9 member A3)
- SMARCE1P2 (SMARCE1 pseudogene 2)
- SMR3B (submaxillary gland androgen regulated protein 3B)
- SPATA1 (spermatogenesis associated 1)
- SPTLC3 (serine palmitoyltransferase long chain base subunit 3)
- SSX1 (SSX family member 1)
- TAF13 (TATA-box binding protein associated factor 13)
- TCL6 (T cell leukemia/lymphoma 6)
- TFAP2A (transcription factor AP-2 alpha)
- ZC3H7B (zinc finger CCCH-type containing 7B)
- ZMYM5 (zinc finger MYM-type containing 5)
- ZNF334 (zinc finger protein 334)
- ZNF415 (zinc finger protein 415)
- ZNF440 (zinc finger protein 440)
- ZNF711 (ZFX family zinc finger ZNF711)
- ZNF749 (zinc finger protein 749)
- ZNF81 (zinc finger protein 81)

Down in PC3 cells (3):
CYP1B1, SAXO6, VAMP3

Up in PC3 cells (16):
ADRB2, AMIGO2, CXCL8, DENND3, DUSP5, GPRC5B, HERPUD1, HSPA5, HYOU1, IL6, INHBA, PLAT, PTGS2, TNFAIP3, TNIP1, TRIB3

Compound: alimemazine
